Gene list: GSE183323 1 V 2 CAFFEINE MOUSE
Species: Mus musculus
Database: Enrichr library RummaGEO DrugPerturbations 2025
Study: GSE183323
Set type: genes differentially expressed after treatment with a drug or compound
Resource: https://rummageo.com/

Up-regulated or higher (5):
- Art4 (ADP-ribosyltransferase 4)
- Spata13 (spermatogenesis associated 13)
- Supt16 (SPT16, facilitates chromatin remodeling subunit)
- Thy1 (thymus cell antigen 1, theta)
- Trh (thyrotropin releasing hormone)

Down-regulated or lower (5):
- Il4ra (interleukin 4 receptor, alpha)
- Kit (Kit proto-oncogene receptor tyrosine kinase)
- Slc39a2 (solute carrier family 39 (zinc transporter), member 2)
- Spmip3 (sperm microtubule inner protein 3)
- Tmem254 (transmembrane protein 254)
